dexamethasone homo sapiens gpl8300 gse8546 chdir
Homo sapiens, Enrichr library Drug Perturbations from GEO 2014

Study: GSE8546
Set type: genes differentially expressed after treatment with a drug or compound
Resource: http://www.ncbi.nlm.nih.gov/geo/

Up-regulated or higher (134):
RRBP1 TMEM123 TMBIM6 RPL4 TRIB1 TNFRSF17 SSR2 SLC1A5 COPE DDT HSPA5 PSAP POU2AF1 RAPGEF2 HYOU1 SLC25A46 CALR SERP1 SCAMP5 UQCRQ HLA-F ISCU RPS10 ODC1 TMED9
HDLBP RPS28 MIF-AS1 RPS24 QPCT MDK SEC61B LDHA WARS1 GNAS RPS3A HERPUD1 RPLP1 MTDH VIM FKBP2 CDK2AP2 RPLP2 RPL23AP74 TMED2 DNAJB9 RAB1A HSP90B1 BMP6 HSPB1
RPLP0 TUBA1B CLIC4 UBC ATP6V1E1 IGHA2 ATP6V0E1 H2AC19 MLEC DUSP1 RPL9 RAN SNURF ISG15 CCR2 SSR1 CYAT1 RPS11 SUB1 RPS27 COL19A1 ITM2B PSME2 RPL18AP3 MGST3
CRA TMED10 IGKC MOXD1 CLCN5 XBP1 LGALS1 FNDC3A PDE4B PRDX4 BTG2 RPS2 RPN2 PSMB9 DBN1 MYDGF RPS29 PIP5K1B PABPC1 TXN PPIB FBL FTH1P5 FAU COX7A2
LOC653566 TECR AMPD1 ANK1 TMEM59 PIM2 PGK1 RPS27A SRPRA EEF1D RPL27A TAPBP P4HB HSPA8 CCND1 VCP STAT1 ARF4 JCHAIN TNFRSF13B CANX B2M RPL19 UBE2J1 ERP29
RPL36AL PDIA6 NQO1 NOMO3 RPL21P80 IRF4 RPL8 SSR4 RPS5

Down-regulated or lower (252):
ACADVL, ACTB, ADM, AHCY, AHNAK, ALOX12P2, ANXA1, ANXA2P3, AP1S2, AP2M1, AP3S1, AREG, ARF3, ARHGAP45, ARHGEF18, ARHGEF2, ARL2BP, ARPC2, ASAH1, ASS1, ATP11B, ATP1B1, ATP5F1D, B2M, BACH1,
BASP1, BBLN, BTBD2, BTF3, BTG1, CAPN1, CAPN2, CCND3, CD53, CHD4, CLIC1, CLINT1, CLN3, CNPPD1, COMP, CORO1A, COX5B, COX6B1, COX7A2L, CREB3L2, CSK, CTBP1, CTDNEP1, CTSH, CYB5R3,
DDIT4, DDX39B, DECR1, DENND2B, DNMT1, DUSP2, DUSP6, EEF1A1, EEF2, EIF3D, EIF3E, EIF3F, EIF3G, EIF3M, EIF4B, EML1, ENTPD6, EPS15, ESRRA, FAM89B, FGFR3, FH, FKBP5, FOSB, FTL,
GABARAP, GAPDH, GGCT, GGT2P, GLO1, GLUL, GNAI2, GRM4, GSTP1, GUSBP11, GYPC, H1-10, H3P6, HADHB, HBB, HDGF, HLA-C, HLA-DOB, HMGA1, HNRNPA1, HNRNPA2B1, HOMER3, HSPD1, ID1, ID2B,
ID3, IFNGR1, IGHA1, IGHG1, IGHM, IGHV4-31, IGK, IL6ST, IMPDH2, INPP1, ITGB1, JTB, JUNB, JUND, KLF9, LARP1, LASP1, LDHB, LOC100133951, LOC100507607, LOC100507620, LOC653888, LPAR2, LPIN1, MAGED2,
MAZ, MBD4, MDH1, MERTK, MSN, MTMR4, MYL6, NBN, NCF4, NCOA4, NDUFB1, NDUFB5, NDUFV1, NEAT1, NELFB, NFKBIA, NPM1, NSL1, NSUN5P2, NUCLEOLIN, OAZ1, P2RX5, P4HA1, PARVB, PCBP2,
PCMT1, PDCD6, PI4KAP1, PIEZO1, PLEC, PLP2, PNPLA2, PNPLA6, PPP1CA, PPP6C, PRDX6, PRKCB, PSMB4, PTDSS1, PTK2B, PTPN18, PTPRCAP, RAC2, RACK1, RBM3, RELA, RERE, RNASE6, RND3, RPL11,
RPL12, RPL13, RPL13AP5, RPL14, RPL27, RPL29P11, RPL34, RPL36A, RPL38, RPL41, RPS12, RPS14, RPS17, RPS18, RPS19, RPS21, RPS23, RPS8, RTL8C, S100A10, S100A8, S100A9, SATB1, SDC1, SEC11A,
SEPTIN9, SERTAD2, SLAMF1, SLC16A3, SLC25A1, SLC25A5, SLC25A6, SMARCA2, SMPD1, SND1, SNRNP70, SNRPE, SPP1, SPTLC1, ST6GAL1, STIM1, SUGP2, SUN2, SURF1, SYNGR2, SYNGR3, TAF10, TGFBR2, TIMP1, TKT,
TLE1, TMEM243, TMSB4X, TMT1A, TOMM20, TRIM28, TSC22D3, TSPO, TSPYL2, TUBA4A, TXNIP, U2AF1, UBXN1, UCP2, UGT2B15, UQCRB, UQCRH, URI1, USF2, USP9X, WAS, WNT6, XBP1, YAF2, YWHAH,
ZFP36, ZFP36L2
